Zbtb20 Deficiency mouse GSE19513 sample 544
Mus musculus, Enrichr library Gene Perturbations from GEO

Study: GSE19513
Set type: genes differentially expressed after knockdown, knockout, mutation or overexpression of the named gene
Resource: http://www.ncbi.nlm.nih.gov/geo/

Up-regulated or higher (258):
2810037O22Rik, 2900054C01Rik, 9130024F11Rik, 9930031P18Rik, Abi2, Aco2, Actb, Actg1, Actr2, Actr3, Actr3b, Adgrb3, Adgrl2, ADSS, Amph, Anapc5, App, Armcx2, Arrdc3, Astn1, Atp2a2, Atp5f1a, Atp5f1b, Atp6v0e2, Atp9a,
AY036118, Basp1, BC010981, Bcl11b, Bhlhe22, Cadps, Calm1, Calm2, Caln1, Camk2b, Capza2, Ccni, Cct6a, Cct7, Ccz1, Cd200, Cd24a, Cdh2, Cep170, Chl1, Clstn2, Cntn1, Cpe, Crmp1, Csde1,
Ctnnb1, Cyria, Cyrib, Dcx, Ddx3x, Ddx5, Dhx15, Dnaja1, Dner, Dpysl2, Dpysl3, Dstn, Dync1i1, Dync1i2, Eef1a1, Eef1a2, Eef2, Eif2s3x, Eif3c, Eif4a2, Eif4g2, Eif4h, Eif5, Enc1, Fabp7,
Fam124a, Fam168b, Fam171b, Fasn, Fat1, Fat4, Fgf13, Fmnl2, Fosl2, Foxg1, Gdi2, Glud1, Gm11702, Gm13363, Gm13430, GM19420, GM19558, GM20253, Gm3373, GM3601, Gm4076, Gnb1, Gng10, Gng2, Gpbp1,
Gpd2, Gpm6a, Gpm6b, Hmgcs1, Hmgn2-ps1, Hnrnpa0, Hnrnpa2b1, Hnrnpa3, Hnrnpab, Hnrnph2, Hnrnpk, Hnrnpu, Hspa5, Hspa8, Id2, Ints6, Itfg1, Itpr1, Ivns1abp, Jph4, Kctd12, Kdm2b, Kif3c, Kifap3, Klhl23,
L1cam, Ldb2, Lin7c, LOC100505062, LOC548102, Lrrc58, Lrrn3, Fez1, Maged1, Map2, Mapre2, Mapt, Marchf6, Marcks, Marcksl1, Matr3, Mef2c, Mff, Mgat4b, Mllt11, Mmd, Morf4l1-ps1, Morf4l2, Mpped1, Mrfap1,
Mturn, Myh10, Nae1, Nap1l4, Nbea, Nckap1, Ndfip1, Nedd4, Neurod6, Nono, Npm1, Nptn, Nr2f1, Nr4a3, Nrep, Nts, Nxph3, Oga, Opcml, Pabpc1, Pcdhga10, Pdha1, Pgrmc1, Picalm, Pisd-ps1,
Pkia, Ccn3, Pou3f3, Ppp2ca, Ppp2r1a, Ppp2r2b, Prkar1a, Prnp, Prrc2b, Ptbp2, Ptp4a1, Ptprz1, Rab6a, Reep1, Rnf145, Rnps1, Rpl23, Rpl3, Rpl39, Rpl4, Rpn1, Rprm, Rps13, Rps27a, Rtn3,
Rtn4, Satb2, Scarb2, Scd2, Sec61a2, Serinc1, Serpini1, Sertm1, Sgk1, Sh3bgrl, Shtn1, Slc25a46, Slc4a10, Slc6a15, Smim13, Snrpe, Snx17, Sox11, Sparcl1, Sptan1, Srsf1, Srsf5, Ssr3, Stmn1, Stt3b,
Stx7, Sumo2, Sybu, Syn1, Syt4, Tcf4, Tcl1b3, Tcp1, Tkt, Tmem170b, Tmsb4x, Ttc3, Ttr, Ttyh3, Tuba1a, Tuba1b, Tubb2a-ps2, Tubb2b, Tubb3, Tubb5, Uba1, Ubb-ps, Ulk2, Usp22, Vcp,
Vps35, Vstm2a, Wdr45b, Xist, Ywhae, Zbtb18, Zfp704, Zranb2

Down-regulated or lower (342):
Ahsg, Akr1a1, Alb, Aldoa, Aldob, Ap2m1, Apoa1, Apoa2, Apoc1, Apoe, Arl3, Arpc3, Atp1b3, Atp5f1d, Atp5f1e, Atp5mc3, Atp5me, Atp5mj, Atp5mk, Atp5pb, Atp5pd, Atp5pf, Atp6v0c, Atp6v1d, Atp6v1f,
BC094435, Bex1, Bex2, Bex3, Bex4, Bhmt, Bloc1s1, Bloc1s2, Bod1, Brk1, Bsg, C1qbp, Hpca, Cadm4, Calb2, Calm3, Caly, Camk2n2, Cd81, Celf4, Cfl1, Chchd1, Chchd2, Cisd1, Ckb,
Cmip, Coa3, Cops9, Cox14, Cox19, Cox4i1, Cox5a, Cox5b, Cox6a1, Cox6b1, Cox6c, Cox7a2, Cox7a2l, Cox7c, Cox8a, Coxfa4, Crym, Cst3, Cyp2e1, Cyp3a11, Dad1, Dbi, Dctn3, Ddit4, Dlx1,
Dynll1, Dynll2, Dynlrb1, Dynlt1a, Eef1e1, Eid2, Eif3f, Eif3k, Eif4a1, Eif5a, Elavl3, Elp5, Emc2, Eno1b, Erdr1x, Erh, Fabp1, Fabp5, Fam241b, Fam98b, Fau, Fgg, Fh1, Fth1, Ftl1,
Fxyd6, Gabarap, Gap43, Gas5, Gc, Glrx5, Glul, Gm10268, Gm10269, Gm10709, Gm12481, Gm12508, Gm16374, Gm2710, Gm3150, Gm5526, Gm6402, Gm8894, Gnai2, Gng3, Gpx1, Gsk3a, Gstm5, Gstp1, H2ac23,
H2az1, Hba-a2, Hbb-b1, Higd2a, Hmgn3, Hpx, Hsbp1, Hspe1, Hycc1, Isl1, Itm2b, Itm2c, Bri3, Jpt1, Kctd13, Klhl13, Lamtor3, Laptm4a, Ldha, LOC100044627, LOC100048552, LOC100503055, LOC630855, Lpl, Lxn, Ly6h,
Lyrm4, Map1lc3a, Mdh2, Meg3, Mien1, Mif, Mpc1, Mrps18c, Naca, Nalf1, Nap1l5, Naxd, Nbdy, Ndn, Ndufa1, Ndufa12, Ndufa2, Ndufa3, Ndufa6, Ndufa7, Ndufa8, Ndufb11, Ndufb3, Ndufc1, Ndufc2,
Ndufs3, Ndufv2, Ndufv3, Nedd8, Neurod1, Nfu1, Nme2, Nnat, Oaz1, Oaz1-ps, Pabpn1, Pafah1b3, Paip2, Pcp4, Pdap1, Pdcd5, Pdcd6, Pdxp, Pebp1, Pfdn6, Pfn1, Pgam1, Pgk1, Pin1, Plpp3,
Rbp4, Polr2k, Ppib, Prdx1, Prdx5, Psma2, Psma3, Psma4, Psma5, Psmb4, Psmb5, Psmb6, Psme1, Ptma, Rab3a, Rac3, Ranbp1, Resp18, Rheb, Rian, Cck, Rnf182, Romo1, Rpl11, Rpl12,
Rpl13, Rpl13a, Rpl14-ps1, Rpl15, Rpl17, Rpl17-ps10, Rpl18, Rpl18a, Rpl19, Rpl21, Rpl22, Rpl22l1, Rpl23a, Rpl24, Rpl26, Rpl27, Rpl28, Rpl31-ps12, Rpl32, Rpl34, Rpl35, Rpl35a, Rpl36, Rpl36al, Rpl36a, Rpl37a,
Rpl38, Rpl41, Rpl6, Rpl9, Rplp1, Rplp2, Rps10, Rps14, Rps15, Rps16-ps2, Rps17, Rps18-ps6, Rps19, Rps19bp1, Rps20, Rps21, Rps23, Rps25, Rps26, Rps27rt, Rps29, Rps3, Rps3a1, Rps5, Rps6-ps2,
Rps6-ps4, Rps7, Rps9, Rtn1, Sar1b, Scg2, Scg5, Selenok, Selenop, Selenow, Sem1, Serpina1b, Serpine2, Sf3b6, Sh3bgrl3, Slc24a3, Slc25a5, Smdt1, Smim48, Snca, Snhg11, Snrnp27, Snrpa, Snx3, Sox2,
Spag7, Sparc, Spcs1, Srp19, Srp9, Stmn3, Stmn4, Tbca, Tbcb, Tceal8, Tceal9, Tecr, Timm13, Tma7, Tmem130, Tmem256, Tmem259, Tmem50a, Tmsb10, Tprg1l, Trappc3, Trappc6b, Trf, Tspan13, Tspan7,
Tubb4a, Txn1, Ube2e1, Ube2s, Uchl1, Uqcrb, Uqcrh, Vdac1, Vdac2, Vps28, Vsnl1, Vstm2l, Ywhah, Zcchc12, Zic1
